# ERBB2 knockdown 96h HCC515

Organism: Homo sapiens
Source: Enrichr library L1000 Kinase and GPCR Perturbations
Set type: genes differentially expressed after knockdown, knockout, mutation or overexpression of the named gene
Resource: https://clue.io/

Up-regulated or higher (300):
ABCC9, ABCF2, ABO, ACR, ACTB, ACTL7A, ACTR5, ADGRV1, ADRA1A, ADRB3, AHI1, AKAP3, ALDH1L1, AMELY, ARR3, ARSD, ASB7, ATOX1, ATP5IF1, ATXN7L1, AVPR2, BICDL1, C1orf115, C5AR2, CABP5,
CACNA1B, CACYBP, CAPN5, CASR, CCDC30, CCDC85B, CCT8L2, CD40, CD44, CEP152, CEP250, CHAF1B, CHAT, CLDN15, CLK2, CNGB1, CPLX2, CPN2, CRLF2, CRYBB3, CT62, CXCL6, DCAF17, DCAKD, DCHS2,
DDX28, DDX31, DGCR5, DGCR6L, DGKQ, DHX34, DISC1, DKFZP547G183, DNASE2B, DOP1A, DTNB, DTX2P1-UPK3BP1-PMS2P11, DUSP21, DUX4L8, DVL3, EMX1, ENTREP2, EPB41L4A, EPCIP, EPHA1, ERCC4, ERCC6L, EXOSC9, FAM20B, FBXO24,
FBXO4, FBXO41, FOXB1, FOXN1, FRK, GAPDH, GEMIN7, GLP1R, GMNN, GPR25, GPR37L1, GPR50, GRTP1, GSN-AS1, H6PD, HDAC11, HEATR6, HECW1, HEMK2, HFE, HNF1A, HNF4A, HOXA10, HPX, IFT54,
IL12B, IL12RB1, IL19, IL24, IMP4, INE1, IQCK, ITIH3, JPH2, KAZN, KCNE1, KCNJ9, KCNK13, KCNV2, KHK, KIAA0485, KIAA0753, KIR3DX1, KRT19P2, KRT35, L3MBTL1, LFNG, LILRP2, LIME1, LINC00115,
LOC100129648, LOC100506571, LOC202181, LOC400084, LOC441204, LRIT1, LRRC36, LTF, LUZP1, LUZP4, LZTS1, MAGEL2, MAPK4, MAPKAPK5-AS1, MBP, METTL3, MGC4859, MIA2, MICALL1, MKRN3, MLL4, MOCS3, MPL, MTHFR, MTMR12,
MXD3, MYCNOS, NBR2, NCAPH2, NGDN, NSA2, NYX, OCM2, OGA, OR10H2, OR2W1, OR7A17, OTUD7B, P2RY6, PAQR4, PCDHB1, PCDHGB6, PDCD1LG2, PDCD5, PDK4, PDX1, PFKFB4, PGP, PHC3, PIK3C2B,
PIP4K2B, PKD2L1, PLBD1, PLEKHA6, POLR3C, POM121L2, POU2F2, PPARA, PPIA, PPY2P, PRAMEF11, PRKACG, PRKCQ, PSMD10, PTPN12, R3HDM1, RAB40C, RAD21L1, RAD52, RALGPS1, RBBP9, RBM19, RBM28, RBM6, RDH8,
RGS6, RHCG, RHO, RNASEH1, RNF185, RNF40, RNFT1, RO60, ROS1, RPL10, RPL11, RPL13, RPL17, RPL18, RPL21, RPL23A, RPL32, RPL35A, RPL36A, RPL39, RPL6, RPLP0, RPS14, RPS16, RPS19,
RPS20, RPS23, RPS24, RPS27, RPS27A, RPS28, RPS5, RPS8, RPSA, RRP9, RUNX2, S1PR2, SCAND2P, SENP5, SETX, SF3B5, SLC18A1, SLC24A1, SLC25A1, SLC25A42, SLC25A5, SLC26A1, SLC4A5, SLC66A3, SLC67A2,
SLC9A3, SMPD2, SNAPC4, SNHG3, SNRNP25, SPAG11A, SPDEF, SPDL1, SQSTM1, SRC, SRRT, SSBP1, SSX7, ST20, STAM2, SULT4A1, SZT2, TBL1Y, TBR1, TBX4, TCF7L2, TEX13B, TFB1M, TFPT, THPO,
TIMM8A, TNFRSF4, TNFRSF9, TNKS, TPSG1, TRBV10-2, TRIB3, TSR3, TUB, UQCRC2, USP22, VHL, VIPR2, VPS53, WRNIP1, XYLB, ZFHX2, ZNF22, ZNF335, ZNF343, ZNF614, ZPR1P1, ZSCAN12, ZSCAN2, ZSWIM1

Down-regulated or lower (300):
ABCB9, ACO1, ACOX1, ACRV1, ACTG1, ADAMTSL2, AKAP6, ALX3, AMFR, AMOT, ANK1, ANKRD34C, ANO2, ANXA2, APOBEC3A, ARHGEF12, ARL4D, ARMH3, ARSB, ASCC1, ASGR2, ASS1, ATF7, ATG2B, ATG7,
ATP11A, ATP6V1D, BBS7, BCO1, BEAN1, BECN1, BTF3, BUB1, C13ORF41, CACNA2D3, CARD14, CCDC82, CCNB1, CD244, CDH15, CDH20, CDK16, CERNA1, CHRNB3, CIAPIN1, CLCN4, CLEC4E, CLOCK, CMKLR2, CNNM2,
CNOT3, COL19A1, COLEC10, CPSF1, CRKL, CRX, CSRP1, CTAGE1, CUL5, CYLC1, CYLD, CYP19A1, CYSLTR2, DDX47, DENND4A, DES, DGCR11, DGKA, DHFR, DHODH, DIS3, DMC1, DPF3, DUSP26, DYNC1LI1,
EIF4G2, EMC1, ENDOU, ENOPH1, ERBB2, EXOC6B, EXOC7, EXT1, FAM106A, FAM13C, FAM204A, FBXL6, FKBPL, FLJ11292, FLJ20712, FNTB, FSTL4, FZD7, GABARAPL3, GABRA6, GCM1, GDAP2, GIPR, GJD2, GLS2,
GNAS, GOT2, GPR161, GPR31, GPR45, GPX5, GRIA4, GRIK2, GSG1, GSTCD, GTPBP1, H2AX, H2BC11, HERC3, HIGD1B, HLA-DRB4, HNRNPUL1, ICMT, IDH1, IFNA5, IL2RB, IL36G, ING2, INKA2, INTS7,
ITGA5, KCND2, KCND3, KCNJ13, KCTD2, KCTD5, KIAA0319, KIAA0509, KIF4A, KLKB1, KPNA1, KRT36, KRT76, KRT8, KRT84, LEF1, LENEP, LGALS13, LHCGR, LOC157562, LOC730227, LPAL2, LPCAT1, LPGAT1, LRAT,
LY6G6E, MAP2K4, MAPK14, MAPRE2, MCF2, MCM3AP, MCPH1, MCRS1, MEA1, MED13, MEGF8, METTL2B, MIF, MILR1, MINAR1, MON2, MORC1, MRPS7, MS4A5, MSH6, MTNR1A, MTO1, MYF5, MYH15, MYL3,
MYNN, MYO7B, MYT1, N4BP2L1, NAB1, NAGLU, NAIP, NCBP3, NDUFAF5, NDUFB2, NEIL3, NEMP1, NEUROD4, NPTX2, NRXN3, NSD3, NSUN7, NUP85, OSBPL10, PADI4, PBOV1, PBRM1, PCDH1, PCDH11Y, PDE10A,
PDGFRB, PFDN1, PGAM2, PHF20L1, PHF8, PIN4, PINK1, PKDREJ, PLA2G3, PLAA, PLCB2, PLCL2, PLP2, POU2F3, PPP1R3A, PPP2R2B, PPP2R5E, PPP6R1, PREX2, PRO2012, PRO2964, PRSS53, PSMD7, PTPRC, PURG,
PYGO1, RABGAP1, RETN, RND2, RNF13, RNF8, RPL19, RPL30, RPS4X, RPS6KA6, RXRB, SCNN1D, SFRP5, SHB, SHCBP1L, SIK2, SIK3, SLC30A4, SLITRK2, SMAD4, SMARCC1, SMG7, SMPD1, SMPD3, SMYD5,
SNCA, SNED1, SORCS3, SP3P, SPIN2A, SPTA1, SSX3, ST8SIA3, SUMO2, SUMO4, SYN3, SYNJ1, SYNJ2, TAF2, TAS2R7, TCEA2, TCL6, THAP11, THAP9, THOC1, TLR8, TMC7, TMCO1, TMEM127, TMLHE,
TMPO, TMPRSS15, TOP1, TRANK1, TRAV8-3, TRDMT1, TREH, TRIM10, TRPC3, TTC13, TXNRD2, ULK4, VPS11, WDR7, WNK1, WNT6, YIPF6, YY2, ZNF180, ZNF223, ZNF250, ZNF287, ZNF671, ZNF79, ZNF821
